# Retinoic acid_A-172

Organism: Homo sapiens
Source: Harmonizome dataset Tahoe Therapeutics Tahoe 100M Perturbation Atlas
Set type: drug perturbation
Association: gene-drug perturbation associations by differential expression of gene following drug perturbation
Measurement: gene expression by RNA-seq

Retinoic acid perturbation in A-172 cell line (Tahoe Therapeutics)

Increased expression (100):
CDH13, TRIO, COL5A1, MAP1B, SLC39A11, NAV1, PODXL, IGFBP3, FN1, EGFR, HDAC9, CACNA2D3, ABL2, ADAMTS6, KCNQ5, KCNMA1, FBXL7, MACF1, DST, EFNA5, PBX3, PRELID2, LHFPL2, ASPH, SAMD9,
NAV2, DOCK5, GBE1, AGAP1, PLXNA2, RPS6KA2, CYTH3, ARHGEF10, FLNA, RIGI, RUNX1, SEPTIN9, PRKAG2, ZC3HAV1, NCOR2, ITGA3, SIPA1L3, IGFN1, PTPN14, SMAD3, MAP4K4, TPM3, GLIS3, SPTAN1, SMYD3,
MSN, EXT1, ANKRD11, RSAD2, HS3ST3A1, PLEC, INTS6, DGKG, MPRIP, LRRFIP1, RASAL2, MYH9, HIVEP2, PALM2AKAP2, LAMC1, IFIT2, TENM3, DIP2C, VCL, MYOF, MBNL1, HNRNPA2B1, XKR6, HERC4, PRKCE,
FMN2, ASCC3, CUX1, APP, TAOK1, PDLIM5, HIVEP3, ZSWIM6, VEGFC, RHOBTB3, DCLK2, RNF144A, SP100, GOLGB1, ALCAM, TLE4, SPTBN1, DIAPH3, AHNAK2, MCL1, SPIRE1, ADARB1, PKM, ASAP2, E2F7

Decreased expression (100):
TMSB10, MT2A, GAPDH, FBN1, VIM, HSPA5, AKAP12, PTMA, SOD2, SPARC, LOX, SERPINE2, NDRG1, UBC, COL1A2, SERPINE1, PLAT, COL3A1, TPT1, CSTB, STC1, MT1X, HLA-B, B2M, SCD,
EIF1, P4HA2, LOXL2, S100A6, GARS1, P4HA1, HSP90B1, ELL2, NUCKS1, ERO1A, WTAP, ZFP36L1, CALM1, NAP1L1, NT5C2, FTH1, NAMPT, TNFRSF10B, IER3, MARCKS, DLG1, OGA, FTL, S100A10, ABCA1,
DPYSL3, GNAS, KDM3A, CALM2, THBS2, ARL6IP1, RPL23, MXI1, KLF6, TMSB4X, CD99, RPL35A, RPL12, ARL15, SBF2, FAM162A, RPL34, MAP3K2, UGCG, MYL12B, ADM, IFITM3, INSIG1, RPS6, CLU,
RPS24, HLA-E, ANKRD10, RPS19, IRF2BP2, HILPDA, LGALS1, WDR45B, TMOD1, NPEPPS, CAVIN1, RPL36, UBE2O, RBM25, NFKBIZ, SLC25A37, ITGB1, RICTOR, PIAS1, S100A9, RPLP1, PRRC2C, RPL28, TXNIP, IRF1
